Organism: Homo sapiens
Source: Harmonizome dataset LINCS L1000 CMAP Signatures of Differentially Expressed Genes for Small Molecules
Set type: small molecule perturbation
Association: gene-small molecule associations by differential expression of gene following small molecule perturbation
Measurement: gene expression by L1000 assay

Increased expression (46):
- PDE2A (phosphodiesterase 2A)
- ISOC1 (isochorismatase domain containing 1)
- REG1A (regenerating family member 1 alpha)
- ITGA6 (integrin subunit alpha 6)
- 1060P11.3
- AGTR1 (angiotensin II receptor type 1)
- EIF5A (eukaryotic translation initiation factor 5A)
- PSTPIP2 (proline-serine-threonine phosphatase interacting protein 2)
- MAN1A1 (mannosidase alpha class 1A member 1)
- AZGP1 (alpha-2-glycoprotein 1, zinc-binding)
- TNFAIP6 (TNF alpha induced protein 6)
- PDPN (podoplanin)
- PLAU (plasminogen activator, urokinase)
- UTP14A (UTP14A small subunit processome component)
- CXCL11 (C-X-C motif chemokine ligand 11)
- RBP4 (retinol binding protein 4)
- BIRC3 (baculoviral IAP repeat containing 3)
- PRKAR2B (protein kinase cAMP-dependent type II regulatory subunit beta)
- IL7R (interleukin 7 receptor)
- IFI44 (interferon induced protein 44)
- DDX17 (DEAD-box helicase 17)
- LPAR6 (lysophosphatidic acid receptor 6)
- ISG20 (interferon stimulated exonuclease gene 20)
- MMD (monocyte to macrophage differentiation associated)
- IL17RB (interleukin 17 receptor B)
- TM4SF1 (transmembrane 4 L six family member 1)
- TMEM158 (transmembrane protein 158)
- BIRC2 (baculoviral IAP repeat containing 2)
- ADIRF (adipogenesis regulatory factor)
- PHLDA1 (pleckstrin homology like domain family A member 1)
- PTPRC (protein tyrosine phosphatase receptor type C)
- CCND2 (cyclin D2)
- CXCL10 (C-X-C motif chemokine ligand 10)
- IFI27 (interferon alpha inducible protein 27)
- MAFF (MAF bZIP transcription factor F)
- KAT6B (lysine acetyltransferase 6B)
- C3 (complement C3)
- FGFR3 (fibroblast growth factor receptor 3)
- CXCL1 (C-X-C motif chemokine ligand 1)
- MSR1 (macrophage scavenger receptor 1)
- HSPH1 (heat shock protein family H (Hsp110) member 1)
- EVI2A (ecotropic viral integration site 2A)
- TMEM123 (transmembrane protein 123)
- CXCL8 (C-X-C motif chemokine ligand 8)
- TGFBI (transforming growth factor beta induced)
- DOCK4 (dedicator of cytokinesis 4)

Decreased expression (54):
ACOT7 ADD3 ANXA6 AQP3 CAPN2 CDH2 CDKN1A DKK3 DNM1 DSP DUSP4 EDN1 ENAH FAS GSTA4 HES1 HOXC10 HOXC4 HOXC6 HSPB8 ID2 IGFBP3 IGKC ITGBL1 ITM2C
LMCD1 LRRC1 LYST MAGED1 MAP2K6 MUC4 MYH10 NCOA1 NEDD9 NEFL NEFM NOTCH2 PAN2 PAX8 PFKP RGS2 RPL37A RPL38 SLC26A2 SLC47A1 SLC4A4 SNRPE SPARC SPP1 ST3GAL5
TP53 TRAM2 VCAN ZNF185

Set: BRD-A05680309_MLS-0390982_HA1E_24.0_h_10.0_um
